Organism: Homo sapiens
Source: Harmonizome dataset LINCS L1000 CMAP CRISPR Knockout Consensus Signatures
Set type: gene perturbation
Association: gene-gene associations by differential expression of gene A following perturbation of gene B
Measurement: gene expression by L1000 assay

Increased expression (250):
NFATC3, DNAJA3, PEG10, TGFBI, ISG15, CYP1B1, HSPA1A, GLS, LGALS3BP, PDGFC, DYNLL1, NVL, CXCL13, TUBB2B, EGR2, FRZB, SCUBE2, CHP1, CD40, NPTX2, AQP3, H2BC5, NIBAN1, CXCL14, PHLDA1,
FGFR1, CHAC1, GALC, ATP8A1, RND3, SSBP2, H2AC6, COCH, CD1B, HOMER2, CRYAB, NEFH, CD1E, MS4A12, BIRC3, DCT, ODC1, AZGP1, ITPRID2, MAN2A1, GEM, IFI6, TM4SF1, CNN3, BST2,
SMPDL3A, IFI44, HK2, ASNS, BANK1, GADD45A, DNAJC12, IFRD1, TENT5A, DCLK1, MX1, SOAT1, CALML5, FN1, DEGS1, CRISP3, RHOBTB3, SPRED2, KDM5D, CASD1, MLPH, PLK2, CCL19, H2BC12, RFTN1,
NUAK1, TIMM22, L1CAM, CTH, LEF1, LY75, DENND1B, CD1A, CDC42EP3, QSOX1, WARS1, MS4A1, TBC1D9, PLIN2, TIPARP, PLEKHB2, HSD17B2, FGG, GSPT2, SERPINE2, DDIT3, COL2A1, SLC2A1, GPRC5A, EGR1,
NPY1R, HDAC9, TMEM45A, ARNT2, FLRT3, CDSN, CMAHP, THBS1, AMOTL2, TARP, COL9A2, PLAAT4, P2RX5, ELOVL4, FGA, AHCYL2, UXT, STK39, LBH, ABCC3, IFI44L, CCR7, GCG, POSTN, SLC6A14,
TCIM, XPNPEP1, MIR22HG, REEP1, ELF4, CWH43, TUFT1, CRABP1, CHRNA3, RNF167, CYTL1, CD55, FGF13, GPX3, CITED2, AQP8, DDI2, ADO, EIF1AY, SQSTM1, SYNGR3, COL4A3, CCL17, FTH1, HSPA6,
GSE1, TTC39A, ARHGAP29, KRT10, CHIC2, EPB41L4B, KYNU, CEACAM6, SUPV3L1, PPP2R3A, ZG16, CALML3, STK26, PON3, ZNF91, MICAL2, CDA, PXDC1, SGCE, APOD, TDO2, MYBL1, LORICRIN, JCHAIN, RTN1,
PPM1B, RBM26, CR2, SLC3A2, C4BPB, OSTM1, HBD, SULT1C2, STAC, BCAR3, PLEKHM1, PPP1R3C, GGT1, PPCS, DDX60, CHI3L2, AIMP2, IKBKE, ANK2, DUSP5, FGB, SLC39A14, CNPY3, NEDD9, CEACAM1,
ADGRG2, TIMM9, CCN2, RNF128, ACTC1, MAF, PDZK1IP1, TRIM33, MGLL, PLAAT3, CPE, STS, IFIT1, P3H2, TRAT1, IFIT5, IPO13, DSG1, KCTD5, ATP6V0E1, SOX10, OLFML2A, TSPAN15, CA2, EXT1,
KLK1, MARCKSL1, CCNA2, KCNS3, IFIT2, DKK1, CCNE2, DGKD, BICC1, ARL4A, ARMCX6, ANAPC13, CPA4, NXPE4, SLC26A3, SUCO, BEX3, SEC11A, HOXD1, CA12, SIDT2, NAV2, ENO3, TFPI2, AIMP1

Decreased expression (250):
GLUL, MBOAT7, SELENOP, S100A8, MUC16, IGFBP2, KRT7, S100A9, ZDHHC6, SPRR3, MSX1, KRT19, RGCC, SCD, KRT13, GRB7, TPM2, CLEC11A, CFD, ASRGL1, HEBP2, MGP, SPARC, CD9, IDH2,
PLTP, F13A1, BHLHE40, ADAMTS1, LGR5, RGS5, PI3, TUBB2A, PLXNB1, SPON1, CYFIP1, FKBP5, FAM107A, ABLIM1, SPARCL1, CES1, LTBP2, ZFP36L2, SOX17, MECOM, SORL1, MFAP5, LAPTM5, PTPRD, SLC1A3,
SMC1A, FCGRT, ZNF423, WFDC2, EIF5A, HMGB1, CTSZ, MYB, FLI1, RESF1, MKI67, KDELR3, MSLN, EMX2, BCR, TLR2, ADA, RARRES1, MMP10, RFC5, LIG1, SRSF1, KLK6, HIP1, CLDN7,
SERPINF1, MS4A4A, SIRPA, MS4A6A, ITM2C, UBE2S, CD81, TSPAN5, MPP1, ACKR3, RBBP4, KRT18, FGFR3, NPTXR, HMGB3, DNASE2, TRIP13, RAB25, TMPRSS4, DLST, KCNJ15, KLK10, TLE5, MAPK14, NYNRIN,
SEL1L3, PSMD3, ST6GAL1, MNAT1, RNF130, CIAO3, MRPL16, DDAH2, ALDH1A1, RAMP1, ADIRF, NUCKS1, MME, AMDHD2, AMH, BCL11A, HSD11B1, SLC2A4RG, UPK1B, ELP5, TRAM1, PIR, KRT6A, DGKZ, NTS,
CSRP3, PLCB1, GPX1, PDE4DIP, B4GALT5, S100A2, DEPP1, TFDP1, CXCL8, KLK8, E2F2, CAPN1, CLDN10, PLSCR4, BIK, HOXC6, MED22, STIMATE, FASN, NINJ1, TSPO, SRPX2, SUSD6, HCLS1, MNDA,
BPGM, ASPN, RAPSN, EYA2, ADAP1, ZW10, INSR, DHRS3, TMEM160, MYRF, EIF4G1, ETS2, LMO2, F2RL1, TM6SF1, PAX8, TNFAIP6, FHL1, CLDND1, NCOA6, FLOT1, AHCY, PRPF31, MYO5C, AZIN1,
TMEM47, ARHGAP26, KIAA0040, PBX1, B3GALNT1, AKAP7, GINS1, TNFAIP3, CCNF, METRN, LHFPL6, PROCR, TMEM231, B3GNT2, TMT1A, YPEL1, PBK, FIS1, STEAP1, GYPC, GLG1, CD14, PDE4B, STAT5B, PITPNC1,
PLN, DPEP1, CD34, FPR1, CRLF3, AREG, HLA-B, VWF, DDR2, MPZL2, GAS6, FADS1, CD163, HLX, FBN2, SERPINB5, SKP2, VRK3, R3HDM4, LZTS3, SLC7A11, SERPINB3, ID4, RBM39, TCFL5,
FABP6, SYNE3, HBB, LSM7, CSPG5, NR2F1, TPX2, SERINC3, ACYP1, ZSCAN18, AQP4, PODXL, HMGA1, GNB5, SULF1, CALHM2, ACTA2, YKT6, RAD23A, CASP2, LMNB1, UCKL1, MAB21L2, ETNPPL, EPHA1

Gene set: APOC1
apolipoprotein C-I. The protein encoded by this gene is a member of the apolipoprotein C1 family. This gene is expressed primarily in the liver, and it is activated when monocytes differentiate into macrophages. A pseudogene of this gene is located 4 kb downstream in the same orientation, on the same chromosome. This gene is mapped to chromosome 19, where it resides within a apolipoprotein gene cluster. Alternatively spliced transcript variants have been found for this gene, but the biological validity of some variants has not been determined. [provided by RefSeq, Jul 2008] (NCBI Entrez Gene Database, 341)
Link: https://ncbi.nlm.nih.gov/gene/341
